Organism: Homo sapiens
Source: Enrichr library Sciplex Drug Perturbation Signatures 2025
Set type: genes differentially expressed after treatment with a drug or compound
Resource: https://jaspar.elixir.no/

Up-regulated or higher (498):
RERE, RAD54L, STIL, PMS2, KIF1B, DMD, MTREX, AHCYL1, RALGAPA1, BCL2L13, ELP6, HIP1, SPATS2, E2F2, KLHL22, DEGS1, KDM4C, RABEP2, EZH2, POLA1, KANSL1, PARD3B, ERC1, R3HDM1, TUT4,
LSM14A, RBM20, NPL, SLC25A21, ZNF644, NAP1L1, IQGAP2, PCSK6, SLC25A42, KIF13B, NVL, RRM1, RPS8, MAN1A1, NCALD, TRPC4AP, PCM1, CYSTM1, N4BP2L2, HBG1, SORBS1, RAD18, CAP1, FDPS, SASS6,
DOCK11, CCSAP, TTLL10, PLAGL1, PTPN1, NIBAN1, PPP1R16B, FANCA, ST8SIA6, DLG5, SEL1L3, LETMD1, RBFOX2, MAST4, TCAF1, TMEM165, BTBD9, HMBOX1, FOXO3, FBXO42, SQLE, CNOT10, SEPTIN9, DNM1, ASPH,
TP53BP1, BRCA1, FCHSD2, NEK7, EIF2AK1, MBNL2, OSBP2, PGPEP1, RHD, USP34, VPS41, HAUS8, KDM1A, PKN2, MICU1, CTNNAL1, ASCC3, TUSC3, RNF24, SPIDR, USP8, SLCO2B1, BCL2L1, UPF2, NCAPG2,
FBXO11, RNF215, TOP1, CDK5RAP2, DTL, TMEM135, MTPN, STK24, SUZ12, LATS1, SSH2, LIN54, SCAND3, RAD51C, ITGB3BP, TLE5, DENND4C, AK3, ZNF611, HBZ, BCAS3, HELZ, DCAKD, UBR3, MYO9B,
PLEC, GEN1, ACVR1, MRRF, DCAF6, CDK19, RPS3, GABPB1, MYO1D, PAAF1, COP1, MRTFB, MKLN1, MARCHF5, MCM4, ABHD3, OSBPL8, SH2B1, GIT2, ATP5MC3, PIP5K1A, TFDP2, CAPZB, SRBD1, TMEM156,
EXO1, TTC3, GLB1, FAM13B, DLK1, WSB1, SS18L2, PTPRJ, VPS53, CENPP, ALG5, MND1, GMCL1, CYB561A3, AQR, PPP1R9B, TAF15, SCFD1, TCF25, SLC25A37, HBG2, KHDC4, FAM178B, MGAT5, RAB3GAP1,
KMT2E, SPAG9, STRBP, FN1, LAPTM5, SEMA3A, TMEM217, DHRS3, MYO18B, HSDL2, ATAD5, IGSF1, GPAT3, NCOA1, UBE2H, RINT1, SLC39A9, SCMH1, CREB1, BRIP1, GPC5, RLF, NCOA2, TNRC6B, DAGLB,
SMARCC1, CBFB, RSRP1, PLCL1, IQGAP1, APPBP2, ITGA2B, GNAI3, DHCR24, ETFA, RIPOR3, ASXL2, RAPGEF2, MELK, NGLY1, PRKCB, NETO2, MASTL, EYA3, MAP3K4, PTK2, GARRE1, SLC44A5, ZMYM4, SESN1,
UBE2D3, POLK, NUMB, DNAJC1, TGFB1, GALNT10, TRIM33, POLE, UVRAG, GOLGA4, RCL1, MFSD11, CTDSPL2, RPS6KC1, NR2C2, NES, PHLPP1, HP1BP3, SMCHD1, VPS13B, TNFAIP8, UGGT2, ZNF609, KIF2C, NSD2,
ZGRF1, ZNRF1, RAB6A, TMEM41B, UTRN, CYRIB, MARF1, NUSAP1, USP6NL, ACSM3, TXK, CERS6, PPIL4, ATG5, P4HA1, TAOK3, KDM2B, COLGALT2, AP2B1, DNMT3B, GTF2I, MYBL2, AP1S2, MICAL2, SLC25A15,
DNA2, RAD51B, ZNF83, ADAMTS14, PDE7A, CDK13, ASH2L, TANGO2, ZFPM2, CDC27, SIPA1L1, SEPTIN6, NUP54, NFATC3, GLO1, PNISR, GMPS, REEP3, TRPM7, DNAH8, SSBP3, SLC12A6, CDC42BPA, FYB1, RFX2,
UROS, MAP3K5, HSPG2, MTA3, PRKCA, AKAP9, GFPT1, EZR, CORO1C, PLEKHA5, SFI1, AHI1, SPC25, MANBA, PIGU, CAMTA1, NPRL3, TRIM38, MACO1, UGGT1, MOB1B, ADAMTS3, NOSTRIN, CPEB4, NPAT,
TOP6BL, AFF4, RNF168, FBXL13, TFPI, KCTD20, PALS1, HS2ST1, FANCI, FBXO34, CDT1, RABGAP1L, GFOD1, SNX29, XRN1, ARAP3, BLVRB, ATP2A3, LAMB1, TXNRD1, LNPEP, CLTCL1, TMOD1, ESYT2, DENND5A,
MBOAT2, ATF7IP2, LTBP1, NF1, GRAP2, SLC39A11, ERBIN, TBC1D4, BRAF, ARID3A, SLC38A2, VMP1, GDA, PAIP2, MEIS2, CALU, ASAP1, ANK3, WDR76, MIB1, NEK1, SQSTM1, VRK1, NCOA3, CTDSPL,
ACAP2, CSNK1A1, AFF1, RRM2, RELN, CDKAL1, ZNF292, MMS22L, TMEM44, ELAPOR2, RNF138, TOP2A, CATSPERB, HBE1, RGS20, ACSL4, MARK4, RPLP1, FAM117A, HERC1, MACF1, KRCC1, ENPP3, UBR1, ZNF367,
LMBR1, DSCAM, MED15, FAM184A, ATAD2, SOAT1, PCDH9, APBA2, CDH12, CHCHD2, PLD3, BLM, MAP4K3, SRSF4, CR1L, TNKS, RHAG, WDR26, MYO3B, HERC4, TACC1, LIMD1, DDX39B, HIPK2, NIN,
RFWD3, OSBPL6, CDCP1, CFAP161, SLC22A4, PRIM2, RNF130, NIPBL, PEAK1, MED13, DIAPH3, TTC28, TRPC1, SFXN5, MFGE8, STX12, CLSPN, USP33, ZFAND6, DHDDS, ST3GAL2, CEP85L, UBXN2A, INTS7, RFX3,
RSBN1, ABI2, AAK1, LRIG1, LAMP2, MTHFR, UBR2, UBE2D2, ARID4B, PPP1R12A, OGDH, SLC2A1, SNAP29, CENPK, CNST, PHTF1, JMJD1C, MARCHF3, CD55, MSH2, DENND4A, PI4KA, SMAD2, SNRPD2, P2RX1,
RTN3, CREBBP, NCOA7, TPM4, UBR4, UBE4B, ATP1B3, PTPRS, ZNF638, DST, TBC1D7, CALN1, ECE1, MINDY3, TK1, CDC45, TEAD1, NFU1, LRBA, TESK2, ANKMY2, RHCE, RAB8B

Down-regulated or lower (497):
ABCF1, ABL1, ABL2, ACACA, ACBD3, ACBD6, ACOD1, ACTN4, ADGRB3, ADIPOR2, AFG2A, AGAP3, AGO1, AHCYL2, AK1, ALDH1A2, ANAPC7, ANK1, ANKRD11, ANKRD28, ANP32B, ARFGEF2, ARID1A, ARL15, ARL6IP6,
ASH1L, ASPM, ATG7, ATP2A2, ATP5MC2, ATP6V0A1, ATP6V0B, ATXN2, BCAT1, BCKDHB, BCOR, BIRC6, BLTP2, BLTP3A, BPTF, BRD4, BSG, BUB1, BUB1B, BUD23, CAB39, CAMKMT, CANX, CARS1, CBFA2T3,
CCDC12, CCDC91, CCNF, CCT2, CCT6A, CD81, CDC123, CDC14A, CDCA2, CDK6, CDYL, CELF1, CENPE, CENPF, CEP85, CHD1, CHD4, CHD9, CHML, CKAP5, CLNS1A, CMBL, CMSS1, CNKSR3, CNTNAP2,
COA1, COG5, COMMD1, COMMD10, CPED1, CRADD, CSDE1, CSPP1, CTBP2, CTCFL, CTNNA1, CTSH, DCAF1, DCAF10, DCAF7, DDX10, DDX52, DDX55, DDX56, DENND1A, DGCR2, DHX33, DHX9, DIAPH1, DNAJC11,
DNAJC5, DNM2, DUS2, DYNC1H1, DYNC1LI2, DYNC2I1, DYRK1A, ECD, EEF1D, EEF2, EGFL7, EHBP1, EHMT1, EIF2B3, EIF3A, EIF3H, EIF3M, EIF4B, EIF4G1, EIF5AL1, EIF5B, ELOF1, ELOVL6, ENO1, EPHB6,
EPRS1, EPS15, ERGIC1, ERI1, ERI3, ESRRB, ETF1, EVI5, FAF1, FAM13A, FARSB, FBL, FBXW7, FCHO1, FDFT1, FGF13, FHIT, FLNA, FOXK2, FUBP3, GAPDH, GART, GDI2, GLG1, GLUL,
GLYR1, GMDS, GNAQ, GNB1, GNB1L, GPBP1L1, GPHN, GSE1, GTF2IRD1, H2AC6, H2BC11, H2BC8, H3-3B, H3C4, HADHA, HCFC1, HDGF, HDLBP, HEATR1, HM13, HMGA1, HMGCR, HMGCS1, HNRNPF, HNRNPH1,
HNRNPU, HPCAL1, HSP90AA1, HSP90AB1, HSP90B1, HSPA4, HSPA5, HSPA8, HSPA9, HUWE1, IGF2BP2, IGF2BP3, ILF3, IMMP2L, INSIG1, IPO7, ITFG1, ITPR1, JUP, KAT6B, KAZN, KCNH2, KCNQ5, KDM5B, KHDRBS1,
KIF13A, KIF14, KLHDC10, KMT2A, KPNA1, KPNA6, KPNB1, KRT18, LARP1, LARS2, LBR, LCOR, LDHA, LDLR, LDLRAD3, LIN28B, LRPPRC, LRRFIP1, MACC1, MAML2, MAML3, MAP3K20, MAP4, MAPK1, MATR3,
MBNL1, MDN1, MED27, MEIOB, METAP1D, METTL15, MGA, MKI67, MLXIP, MOB3B, MORF4L2, MRAP2, MRPL13, MRPL3, MRPS25, MRTO4, MSN, MTCL2, MUSK, MYL12A, NAA25, NACC1, NAF1, NARS2, NCAM2,
NDE1, NDFIP1, NDUFAF2, NFIA, NLN, NME7, NMU, NOC2L, NOL10, NOM1, NOP58, NPM1, NR2F2, NR6A1, NRIP1, NSD1, NSRP1, NUP153, NUP214, NUP93, NUP98, OLA1, PA2G4, PABPC1, PAFAH1B1,
PAK1IP1, PARK7, PARVB, PCED1B, PDCD11, PDE4D, PDIA6, PDLIM5, PFN1, PHF14, PHKB, PICALM, PIEZO1, PIF1, PIGL, PIGM, PIK3C2A, PITRM1, PKP4, PLIN4, PMEPA1, PNPT1, POLG2, POLR1A, POTEF,
PPA1, PPP2R5C, PPP6R3, PRKAR2A, PRKDC, PRMT3, PRPF40A, PRRC2B, PRRC2C, PSMA1, PSMD5, PTGES3, PTP4A2, PTPN11, PTPN4, PTPN7, PUM3, PUS7, QKI, R3HDM2, RAB10, RAB7A, RABEPK, RACK1, RANBP2,
RAPGEF1, RASSF3, RBM15, RBMX, RCC1, RHEB, RHOT1, RNF10, RNF216, RNF217, RORA, RPL14, RPL18A, RPL19, RPL27A, RPL6, RPL7, RPL7L1, RPL8, RPS14, RPS19, RPS5, RPS7, RREB1, RSL1D1,
SATB2, SBF2, SBNO1, SCARB1, SCD, SCFD2, SCN9A, SEC13, SEH1L, SENP5, SENP7, SEPTIN7, SERBP1, SERGEF, SERPINA2, SET, SETD2, SETD5, SFPQ, SFSWAP, SH2B3, SHLD2, SIK3, SIL1, SLC12A2,
SLC1A5, SLC20A2, SLC25A1, SLC25A2, SLC25A26, SLC27A5, SLC2A3, SLC35D4, SLC35F2, SLC38A1, SLC3A2, SLC6A6, SLC6A8, SLC7A5, SLC7A6, SLMAP, SLTM, SMAP1, SMIM14, SMYD3, SND1, SON, SOS1, SPNS1, SPRED1,
SPRED2, SPTBN1, SRP72, SRPK1, SRRM1, SSBP2, SSU72, STAT5A, STAT5B, STMP1, STRN3, STX2, STXBP5, SUMF2, SUPT3H, SUSD1, TAC4, TAGLN2, TAMM41, TAOK1, TASOR2, TASP1, TBC1D5, TBCA, TBL1XR1,
TCERG1, TCF3, TCF7L2, TFB1M, TFCP2, THADA, TIMP1, TMED10, TMEM192, TNFRSF10A, TNPO2, TNPO3, TNRC6A, TPST2, TRAP1, TRIM27, TRIM44, TRIP11, TRMU, TRPS1, TRRAP, TSEN2, TSLIG1, TTC7B, TXNIP,
TYW1, UBA6, UBE2K, UBE2N, UBE3A, UBL4A, UBR5, UCHL5, UCK2, UNC13D, URB1, USP24, USP3, USP32, UTP20, UTP4, VIM, VKORC1L1, VPS35, VPS8, WDFY2, WDR12, WDR33, WDR4, WWC2,
WWP2, XPO1, XRCC4, YARS1, YDJC, YES1, YWHAG, ZBTB5, ZC3H3, ZC3H8, ZCCHC7, ZEB2, ZFYVE28, ZFYVE9, ZMPSTE24, ZMYND8, ZNF121, ZNF148, ZNF407, ZNF621, ZNHIT6, ZNRF3

Gene set: K562 RALTITREXED 1ΜM 24H
